Organism: Homo sapiens
Source: DSigDB
Evidence: expression signature from Connectivity Map microarrays

Down in HL60 cells (42):
- ADGRA3 (adhesion G protein-coupled receptor A3)
- BATF3 (basic leucine zipper ATF-like transcription factor 3)
- BCL11A (BCL11 transcription factor A)
- BCL2 (BCL2 apoptosis regulator)
- CA2 (carbonic anhydrase 2)
- CCDC86 (coiled-coil domain containing 86)
- CCND2 (cyclin D2)
- DLX2 (distal-less homeobox 2)
- FSCN1 (fascin actin-bundling protein 1)
- GPD1L (glycerol-3-phosphate dehydrogenase 1 like)
- HGF (hepatocyte growth factor)
- JUN (Jun proto-oncogene, AP-1 transcription factor subunit)
- LAMP5 (lysosome associated membrane protein 5)
- MICAL2 (microtubule associated monooxygenase, calponin and LIM domain containing 2)
- MYBBP1A (MYB binding protein 1a)
- MYC (MYC proto-oncogene, bHLH transcription factor)
- NAV3 (neuron navigator 3)
- NOP16 (NOP16 nucleolar protein)
- NR1D2 (nuclear receptor subfamily 1 group D member 2)
- PALM2AKAP2 (PALM2 and AKAP2 fusion)
- PHB1 (prohibitin 1)
- PHLDA2 (pleckstrin homology like domain family A member 2)
- PNO1 (partner of NOB1 homolog)
- POLR1G (RNA polymerase I subunit G)
- PTGER4 (prostaglandin E receptor 4)
- PUS7 (pseudouridine synthase 7)
- PWP2 (PWP2 small subunit processome component)
- RFTN1 (raftlin, lipid raft linker 1)
- RGS16 (regulator of G protein signaling 16)
- RRP9 (ribosomal RNA processing 9, U3 small nucleolar RNA binding protein)
- SERPINB10 (serpin family B member 10)
- SLC16A1 (solute carrier family 16 member 1)
- SLC17A9 (solute carrier family 17 member 9)
- SLC29A2 (solute carrier family 29 member 2)
- SLC39A14 (solute carrier family 39 member 14)
- SLC7A5 (solute carrier family 7 member 5)
- STC2 (stanniocalcin 2)
- TERT (telomerase reverse transcriptase)
- TNFRSF21 (TNF receptor superfamily member 21)
- TWNK (twinkle mtDNA helicase)
- VCAN (versican)
- ZNF667 (zinc finger protein 667)

Up in HL60 cells (136):
- RAB31 (RAB31, member RAS oncogene family)
- BCL2A1 (BCL2 related protein A1)
- ALOX5AP (arachidonate 5-lipoxygenase activating protein)
- NCOA3 (nuclear receptor coactivator 3)
- LILRB4 (leukocyte immunoglobulin like receptor B4)
- NRIP1 (nuclear receptor interacting protein 1)
- CPD (carboxypeptidase D)
- CCR1 (C-C motif chemokine receptor 1)
- SAMHD1 (SAM and HD domain containing deoxynucleoside triphosphate triphosphohydrolase 1)
- IRF1 (interferon regulatory factor 1)
- HOXA5 (homeobox A5)
- LCP2 (lymphocyte cytosolic protein 2)
- NAGK (N-acetylglucosamine kinase)
- SPECC1L-ADORA2A (SPECC1L-ADORA2A readthrough (NMD candidate))
- RAB20 (RAB20, member RAS oncogene family)
- NINJ1 (ninjurin 1)
- PECAM1 (platelet and endothelial cell adhesion molecule 1)
- SEL1L3 (SEL1L family member 3)
- TMT1A (thiol methyltransferase 1A)
- RUNX3 (RUNX family transcription factor 3)
- TNFAIP6 (TNF alpha induced protein 6)
- SLC5A3 (solute carrier family 5 member 3)
- FTH1 (ferritin heavy chain 1)
- NQO1 (NAD(P)H quinone dehydrogenase 1)
- TREM1 (triggering receptor expressed on myeloid cells 1)
- CYBB (cytochrome b-245 beta chain)
- ARHGEF3 (Rho guanine nucleotide exchange factor 3)
- PLEKHO1 (pleckstrin homology domain containing O1)
- RIT1 (Ras like without CAAX 1)
- RHOBTB3 (Rho related BTB domain containing 3)
- TRIM38 (tripartite motif containing 38)
- TRIB1 (tribbles pseudokinase 1)
- LSP1 (lymphocyte specific protein 1)
- CD38 (CD38 molecule)
- ASRGL1 (asparaginase and isoaspartyl peptidase 1)
- CCPG1 (cell cycle progression 1)
- ME1 (malic enzyme 1)
- ID2 (inhibitor of DNA binding 2)
- ITGAM (integrin subunit alpha M)
- ACSL1 (acyl-CoA synthetase long chain family member 1)
- INAVA (innate immunity activator)
- NOTCH2 (notch receptor 2)
- CYTH4 (cytohesin 4)
- PLEK (pleckstrin)
- FUCA1 (alpha-L-fucosidase 1)
- MAN1A1 (mannosidase alpha class 1A member 1)
- SNTB1 (syntrophin beta 1)
- NFE2 (nuclear factor, erythroid 2)
- PTGES (prostaglandin E synthase)
- CD244 (CD244 molecule)
- CHI3L1 (chitinase 3 like 1)
- RETREG1 (reticulophagy regulator 1)
- PMAIP1 (phorbol-12-myristate-13-acetate-induced protein 1)
- ID2B (inhibitor of DNA binding 2B (pseudogene))
- TFEC (transcription factor EC)
- TRAF3IP3 (TRAF3 interacting protein 3)
- MYBPH (myosin binding protein H)
- TMEM135 (transmembrane protein 135)
- BCL3 (BCL3 transcription coactivator)
- CASP9 (caspase 9)
- ARHGAP12 (Rho GTPase activating protein 12)
- SEC24D (SEC24 homolog D, COPII component)
- GAS7 (growth arrest specific 7)
- NPC2 (NPC intracellular cholesterol transporter 2)
- ADD3 (adducin 3)
- GCLM (glutamate-cysteine ligase modifier subunit)
- CCL2 (C-C motif chemokine ligand 2)
- SMOX (spermine oxidase)
- CASP7 (caspase 7)
- FGR (FGR proto-oncogene, Src family tyrosine kinase)
- SERPINB1 (serpin family B member 1)
- RGS1 (regulator of G protein signaling 1)
- ENDOD1 (endonuclease domain containing 1)
- TGM2 (transglutaminase 2)
- PIR (pirin)
- CCL20 (C-C motif chemokine ligand 20)
- CD300A (CD300a molecule)
- FLOT1 (flotillin 1)
- SQSTM1 (sequestosome 1)
- BTG2 (BTG anti-proliferation factor 2)
- CCNG2 (cyclin G2)
- DUSP6 (dual specificity phosphatase 6)
- PGD (phosphogluconate dehydrogenase)
- RHOQ (ras homolog family member Q)
- SAT1 (spermidine/spermine N1-acetyltransferase 1)
- PSAP (prosaposin)
- EIF1B (eukaryotic translation initiation factor 1B)
- PDLIM5 (PDZ and LIM domain 5)
- SLC2A5 (solute carrier family 2 member 5)
- TBL2 (transducin beta like 2)
- SLC23A2 (solute carrier family 23 member 2)
- MAFF (MAF bZIP transcription factor F)
- STX11 (syntaxin 11)
- NCF1B (neutrophil cytosolic factor 1B (pseudogene))
- SKAP2 (src kinase associated phosphoprotein 2)
- AIM2 (absent in melanoma 2)
- CEBPB (CCAAT enhancer binding protein beta)
- IFI30 (IFI30 lysosomal thiol reductase)
- HPCAL1 (hippocalcin like 1)
- CD1D (CD1d molecule)
- BCL6 (BCL6 transcription repressor)
- HOXA1 (homeobox A1)
- KCTD12 (potassium channel tetramerization domain containing 12)
- DNAJB12 (DnaJ heat shock protein family (Hsp40) member B12)
- TIMP1 (TIMP metallopeptidase inhibitor 1)
- ADORA2A (adenosine A2a receptor)
- SLA (Src like adaptor)
- CREG1 (cellular repressor of E1A stimulated genes 1)
- UPB1 (beta-ureidopropionase 1)
- NCF1C (neutrophil cytosolic factor 1C (pseudogene))
- NCF1 (neutrophil cytosolic factor 1)
- ZCCHC24 (zinc finger CCHC-type containing 24)
- RGS2 (regulator of G protein signaling 2)
- IL10RA (interleukin 10 receptor subunit alpha)
- SYNJ1 (synaptojanin 1)
- GABARAPL1 (GABA type A receptor associated protein like 1)
- DHRS3 (dehydrogenase/reductase 3)
- NDRG1 (N-myc downstream regulated 1)
- ABCA1 (ATP binding cassette subfamily A member 1)
- GABARAPL3 (GABA type A receptor associated protein like 3 (pseudogene))
- HBEGF (heparin binding EGF like growth factor)
- APLP2 (amyloid beta precursor like protein 2)
- PIK3R2 (phosphoinositide-3-kinase regulatory subunit 2)
- SMAD3 (SMAD family member 3)
- IER3 (immediate early response 3)
- LBR (lamin B receptor)
- SH2B3 (SH2B adaptor protein 3)
- HPD (4-hydroxyphenylpyruvate dioxygenase)
- MAFB (MAF bZIP transcription factor B)
- PIK3CG (phosphatidylinositol-4,5-bisphosphate 3-kinase catalytic subunit gamma)
- ID1 (inhibitor of DNA binding 1)
- ITGA5 (integrin subunit alpha 5)
- IFNAR2 (interferon alpha and beta receptor subunit 2)
- DDIT4 (DNA damage inducible transcript 4)
- CCR2 (C-C motif chemokine receptor 2)
- CTSZ (cathepsin Z)

Up in MCF7 cells (28):
- SOX9 (SRY-box transcription factor 9)
- TXNRD1 (thioredoxin reductase 1)
- TSC22D3 (TSC22 domain family member 3)
- AKR1C3 (aldo-keto reductase family 1 member C3)
- GDF15 (growth differentiation factor 15)
- PFKFB3 (6-phosphofructo-2-kinase/fructose-2,6-biphosphatase 3)
- ELF3 (E74 like ETS transcription factor 3)
- BTG2 (BTG anti-proliferation factor 2)
- CLMN (calmin)
- FAM30A (family with sequence similarity 30 member A)
- GCLM (glutamate-cysteine ligase modifier subunit)
- TSKU (tsukushi, small leucine rich proteoglycan)
- LOC100652777 (group 10 secretory phospholipase A2)
- ID1 (inhibitor of DNA binding 1)
- DHRS3 (dehydrogenase/reductase 3)
- FAM174B (family with sequence similarity 174 member B)
- PLA2G10 (phospholipase A2 group X)
- RAP1GAP (RAP1 GTPase activating protein)
- HOXA5 (homeobox A5)
- EPAS1 (endothelial PAS domain protein 1)
- CYP26A1 (cytochrome P450 family 26 subfamily A member 1)
- TRIM16 (tripartite motif containing 16)
- SLC7A11 (solute carrier family 7 member 11)
- SMAD3 (SMAD family member 3)
- TGFBI (transforming growth factor beta induced)
- SCNN1A (sodium channel epithelial 1 subunit alpha)
- PHLDA1 (pleckstrin homology like domain family A member 1)
- HMOX1 (heme oxygenase 1)

Down in PC3 cells (2):
ATM PSME4

Up in PC3 cells (24):
ABCB4 CYP17A1 C4A AKR1B1 IGKC HSD3B2 APOE IGFBP7 C3 HLA-DPA1 STAR C7 CYP11B1 IGK ABCB1 C4B CYP21A2 C4B_2 CYP11A1 DLK1 SPARC APOC1 GSTA1 HMOX1

Compound: isotretinoin
